ACADSB
Homo sapiens, Harmonizome dataset LINCS L1000 CMAP CRISPR Knockout Consensus Signatures

acyl-CoA dehydrogenase, short/branched chain. Short/branched chain acyl-CoA dehydrogenase(ACADSB) is a member of the acyl-CoA dehydrogenase family of enzymes that catalyze the dehydrogenation of acyl-CoA derivatives in the metabolism of fatty acids or branch chained amino acids. Substrate specificity is the primary characteristic used to define members of this gene family. The ACADSB gene product has the greatest activity towards the short branched chain acyl-CoA derivative, (S)-2-methylbutyryl-CoA, but also reacts significantly with other 2-methyl branched chain substrates and with short straight chain acyl-CoAs. The cDNA encodes for a mitochondrial precursor protein which is cleaved upon mitochondrial import and predicted to yield a mature peptide of approximately 43.7-KDa. [provided by RefSeq, Jul 2008] (NCBI Entrez Gene Database, 36)

Link: https://ncbi.nlm.nih.gov/gene/36
Set type: gene perturbation
Association: gene-gene associations by differential expression of gene A following perturbation of gene B
Measurement: gene expression by L1000 assay

Increased expression (248):
S100P, FGFR3, SERPINA1, SLPI, ASS1, DIPK1A, FGG, CPE, VCAM1, HS2ST1, DEFA4, ADI1, CYP4F3, RGCC, TIMP3, CLC, ADIRF, CEACAM8, CEACAM6, KRT19, SKAP2, BPI, S100A9, TSPAN7, POLR2D,
POSTN, CDCA4, GABRE, LYZ, TMT1A, AHSG, PCOLCE, CHI3L1, ANPEP, ARG1, AKR1C2, APOA2, UGT2B28, IGFBP5, SLC39A14, AGT, MAGEA3, RB1, MET, ELANE, RAPGEF5, CHPT1, BEX1, ALOX5, VTN,
NEFM, FGFR2, CA2, SDC2, ZNF395, FRZB, S100A12, BGN, HMGCS2, FGB, STC2, LOX, SPINK1, PRTN3, FABP1, AZU1, APOA1, HLTF, DLEU1, LEF1, CD93, PCDH17, MAF, SMC1A, PRDX2,
MS4A3, CPNE1, NHS, COL14A1, DYNLRB1, APOB, PID1, TYROBP, THBD, TRIM29, HP, GGH, ABCB6, S100A8, LAMB1, KCNJ15, APOH, PSMF1, CD69, MMP9, AKR1B10, AFP, GREM1, CRISP3, POU4F1,
ABCD3, SCD, SERPINE2, MPZL2, SLC26A2, CRISPLD2, PLS3, GNAS, SCRG1, SERPIND1, ZW10, DLD, EPS8, RADX, MUC1, LEPR, TMX4, SNAI2, SLIT2, GPC3, RCAN1, FAM162A, DSP, CHKB, SERPINA6,
S100A2, BACE1, RPA3, ALB, ARHGEF4, RGS5, CCNB1, C14orf132, TFRC, FERMT2, COL11A1, RARRES2, WNT5A, CRABP2, PRKD3, SULF1, ORM1, CTSG, SLC25A15, SATB2, SKP2, KRT15, TARDBP, ZNF423, PCOLCE2,
SERINC5, CA12, AMBP, RPS4Y1, RNASE2, SNX7, PTGIS, GRB7, ARNT2, FCGR2A, NCOA6, SHOX2, TBL1X, MID1, IGFBP1, MARCKS, CHP1, GET1, CDC7, SERPINA7, IL18RAP, PBK, NR2F1, FOXD1, PRKCA,
ID4, SLC24A3, PPL, LDB2, TTR, TPSAB1, DHCR24, BAG6, POGLUT2, ACKR3, ASPH, BTF3P11, ALG5, DDAH1, ASAP2, ATP6AP2, PDE6D, ID1, PENK, HNRNPH3, AOPEP, IARS2, PPP2R5C, A2M, APMAP,
EMP2, CLDN1, XK, NEK2, MAN1A1, PLPP3, SELENBP1, VSNL1, SH3YL1, ALDH1A2, RNF5, GATA2, NUDT11, DSC2, CP, RAPSN, CES1, PIGK, PDGFRA, F3, GPX2, PURA, AKR1C1, NDUFB4, INHBB,
UBL3, HYAL1, CNPY3, CPT1A, SERPINF1, FKBP14, ADK, LAMA4, KLF5, MMD, DYNLL1, RTN3, TTC3, DACT1, PLSCR4, KCTD9, DIO1, NEBL, DEPDC1, CCL13, AQP1, XYLT1, RLIG1

Decreased expression (249):
CASP10, TNFSF10, APOD, MYBPC1, ISG15, IFI27, IFI6, NFKBIE, IFI44L, BST2, OAS2, NLRP2, LGALS1, IFIT1, DAPK1, BIN1, IKBKE, COL4A5, CDKN1A, ACTA1, IFIT3, SRC, MB, ZNF589, FIS1,
XIC, ATF3, MT1E, IFITM1, TUBB2A, FABP7, EEF1A2, MYL1, KLHL41, TNNC1, ARMCX1, IL32, HERC5, TTN, MCL1, IRF7, NIBAN1, SLN, TRIP6, SULT1C2, ISG20, AKAP8L, ALOX15B, IER2, GSTP1,
BLTP2, IFIH1, BTG2, HERC6, TPM2, PMEPA1, MT1G, RTN2, GYPC, CST1, SNAP25, CKM, ARPP19, HMOX1, GPX1, IFIT2, ENO3, MSRB2, PDGFA, TNNC2, PLIN2, MYL6B, CRYAB, AKAP12, JPT1,
MT1F, MX1, CXCL11, MYL2, BASP1, HEXB, ACTN2, SLC44A4, IER5, CD59, PROM1, SELENOW, CD48, RIGI, PPP1R15A, GMPR, RSAD2, ECM1, CRYBG1, CELF2, PDZK1IP1, CTSS, PSAP, RNF167, MERTK,
PDE4DIP, ADGRE1, MT1H, VNN1, IRF9, TPM3, TBC1D8, OAS1, NPIPB3, CSRP3, ESR1, CAPG, CLTB, MYOZ1, IFI44, SMPX, NUSAP1, MEF2C, MYL11, TIGAR, DUSP5, ZNF593, NR2F2, SERPINA3, MYBPC2,
BIRC3, SH3TC1, NPR3, SLC5A6, VAMP8, SLAMF1, GRN, TLCD3A, MNAT1, LGALS3BP, OASL, TCEAL9, ATP2A1, PYGM, RHOC, PRKCQ, TNNI1, LPIN1, MYOT, MYOZ2, S100A11, MGLL, XAF1, ARHGAP26, FABP5,
CCND2, HSPB1, NVL, WIF1, GCNT3, PARP12, KLF6, KCNN4, VOPP1, PIM2, MYH2, IFI35, SH2B2, ACTC1, EIF5A, TRANK1, RBM47, RPS27L, SMARCA2, TRIM38, CLTA, THAP11, PRKCZ, PLXNB2, CCP110,
YBX3, RFTN1, EEF1D, OAS3, MELK, SYNGR2, QDPR, TPD52, FRMD4B, PALLD, TNIP1, CHRNB1, FGFR1, FAM30A, PXDN, SP110, SLC15A2, AGR2, GALNT7, LBH, MLPH, RNASET2, NXN, WARS1, JUNB,
AXL, PHLDA2, COL4A6, RELB, LAMP1, RABAC1, COG7, EGR3, TRAF3IP2, GGT1, TUFT1, CORO1C, DIO2, TADA2A, EOLA1, RRAGD, ERP29, RPS6KA1, MT1HL1, PLA1A, SEL1L3, MAFF, PHB1, SPINK2, PFKP,
PRSS8, LCP1, RAB3B, VGLL4, SPATS2L, MDK, SYT1, P4HB, SLAMF7, XPNPEP1, NUDT4, DES, SCGB2A1, LSP1, SLC9A1, GAD1, UGP2, MT1X, DNAJC12, TRIM14, MME, SPIB, LILRB4, MMP7
